Gene list: Linopirdine
Species: Homo sapiens
Database: Enrichr library LINCS L1000 Chem Pert Consensus Sigs
Set type: genes differentially expressed after treatment with a drug or compound
Resource: https://maayanlab.cloud/sigcom-lincs/#/Download

Up-regulated or higher (246):
ABHD10, ACSS3, ADA, ADA2, ADD3, ADH5, ADM, AGT, AK4, AKAP12, AKR1B10, AKR1C3, ALB, ALDH1A1, ALDH8A1, ALDOB, AMACR, ANXA11, ANXA5, AOX1, APBB2, APOA2, ARPC5, ARRB2, ATP10D,
AURKB, AZU1, B4GALT6, BAALC, BBOX1, BHMT2, CADPS2, CAPRIN1, CAPZB, CASP2, CCDC88A, CCK, CD200, CD99, CDC42, CDH10, CDH2, CFI, CGGBP1, CHPT1, CKS2, CLDN10, CLEC11A, CLU, CNN1,
CPD, CREB1, CRYBG1, CST3, CTSC, CUX2, CXCL5, CXCL8, CYP3A5, DACH1, DCUN1D4, DEFB1, DHRS2, DLD, DLST, DMD, DNAJB9, DNTT, DPYSL2, DSTN, E2F2, EFHD1, ELANE, EMX2, ERAP2,
ERC2, ERP44, ETNPPL, FABP1, FAM3C, FAR2, FERMT1, FERMT2, FHL1, FKBP5, FLNA, FLT3, FRY, FXYD2, G6PD, GAP43, GATM, GBE1, GINS1, GLDC, GNA13, GNAQ, GPI, GPM6A, GPM6B,
GSTA1, GULP1, HACD1, HERPUD1, HGF, HILPDA, HIPK3, HLF, HMG20B, HMGCS1, HSP90AA1, IARS2, IDH2, IFITM2, IGFBP5, IL13RA2, IL17RB, IMPA2, INSIG1, IQGAP1, IQGAP2, ITPR1, JARID2, JMJD6, KCNJ16,
KHDRBS3, KRT18, LMNB1, LMO4, LRRC17, LTBP1, LTF, MAGEA12, MAGEA3, MAGEA6, MAL, MAOB, MAP4K4, MAPKAPK2, MAX, MGAM, MGP, MPO, MSMO1, MTF2, MYL12B, NDP, NEBL, NHERF1, NRN1,
NUDT11, PAH, PCK1, PCNA, PDE3B, PDGFC, PDIA3, PDLIM1, PDZK1, PDZK1IP1, PELI2, PFN2, PGD, PGK1, PIP5K1A, PKM, PLCB1, PLOD2, PLP1, PROM1, PRTN3, PRUNE2, PTBP3, PTX3, RAB11FIP2,
RAB8B, RAD23B, RHCG, RHOB, RNASE2, RNASET2, RNF11, RNH1, S100A10, SACS, SALL1, SAP30, SC5D, SCAMP1, SERP1, SERPINA1, SERPINA3, SESN1, SIAH2, SIRT3, SLC15A2, SLC1A1, SLC25A46, SLC2A3, SLC38A1,
SLC3A1, SMC1A, SMC2, SMYD2, SNCA, SNRPB, SNX7, SORD, SORL1, SPP1, SPRR3, SRGN, STAR, STC1, STK26, SYBU, TAF15, TBC1D1, TF, TFDP1, TFPI, TIMM22, TLR4, TMEM47, TMPO,
TMSB15A, TNFRSF11B, TPK1, TPM4, TRAM1, TRIM38, TSPAN5, TUBB, TUBB2A, TUBB3, TUBB4B, TYRP1, UBE2E3, UCHL1, VNN1, WIF1, WWTR1, YWHAZ, ZBTB18, ZEB2, ZNF207

Down-regulated or lower (246):
PFKM, PLAU, SCGB2A1, GNAS, NXN, JAG2, FOXA1, SMARCD3, EPHX1, CPE, MRPS16, LTB, GZMK, S100A2, SLCO3A1, RNASE1, OAS3, BANK1, AKAP8L, MPDU1, LAT2, SLAMF7, PLSCR3, ELN, COL16A1,
GAS6, SHC1, GZMA, CYTIP, SIL1, TYMP, CPM, CSF2RB, CXCL9, HOXD1, RUFY1, HLA-DOB, OSBPL10, CTDSPL, ADGRF5, DOCK9, FOLR1, CD27, SDC1, LITAF, KCNK3, RUNX3, CELSR1, DNAJA3, UQCRQ,
IDO1, HEY1, OLFML2A, TPD52, TNFRSF17, SCUBE2, IPO13, AXL, DDX60, A2M, QPCT, HNMT, LAPTM4B, BEX3, KCNJ2, NT5E, HLA-DQA1, HLA-DQB2, PLEKHA5, EGFL6, CHMP4A, MS4A1, SEMA3B, EFNB2, PON3,
NINJ2, RELB, GCNT3, TNNT1, MFAP5, MLPH, SLC22A17, IFIT3, MARCKS, CADM1, CDH11, SEZ6L2, CCL5, ISLR, AVPI1, APOD, GIMAP5, SERPINB5, CLDN3, RGS10, CXCL14, PLXNC1, ABCC5, GSDME, CD40,
ANOS1, CLIC5, IGF1, MMP11, MPZL2, CXCL12, EHD2, HOXB2, PLD3, NME3, MTRR, XCL1, THY1, PLPP2, DIPK1A, TIMP3, RAPGEF5, COL5A1, ALOX15B, ARNT2, GIMAP4, EPYC, LUM, LAMP3, PIEZO2,
JCHAIN, TGM2, IFI6, MX2, KDM5D, KLF5, TSPYL5, ICAM2, SNAI2, MMP10, LRRC15, MGLL, RRP12, C4BPA, FSCN1, FUT1, SEC62, LY96, CCDC92, SFRP4, CD36, CCL8, EIF1AY, RTN2, KRT14,
CASP10, KIAA0930, ID1, GADD45A, SLC34A2, ARHGEF4, CAMSAP2, CYP1B1, MDK, C1QA, TBC1D9, VASH1, LSM5, IFRD2, FLRT2, CNPY2, COL10A1, NBL1, DEGS1, MX1, CXCL13, CXCL11, ABCG1, C1QB, POU2AF1,
PLA2G7, CYP4B1, NTRK2, CRABP2, MALL, AQP3, CLDN4, MFAP2, PRSS8, CHST1, EPB41L3, TMEM204, SLPI, GBP1, DCN, SELENOW, ITPR3, COL11A1, FCGR2B, NVL, CD52, PSMB5, NEFH, C2CD2, IFIT1,
TMEM176B, CD48, TCEAL9, RTN1, SLC43A3, CCL4, CLEC3B, ZDHHC11, SCG5, GIMAP6, ITGB4, MSMB, TNFSF10, PPP1R13B, SDC3, IFI44L, KLK5, KRT17, ZNF532, SLC39A8, SEMA3C, LAMB3, PLA2G4C, PTP4A3, BAG1,
COL9A2, CLEC2B, CXCL10, CTSK, RNASE6, NUPR1, TIAM1, BCAM, KRT5, INAVA, EXT1, CAVIN1, ARAP1, CCL19, GPNMB, PLXDC1, RSAD2, FRZB, CHST15, KCNS3, TGFA
